Gene set: LJP006 MCF10A 24H-AS-605240-0.12
Species: Homo sapiens
Database: Enrichr library LINCS L1000 Chem Pert
Set type: genes differentially expressed after treatment with a drug or compound
Resource: https://clue.io/

Up-regulated or higher (133):
KRT23, PAM, HSPB1, EPHA3, CD24, AKR1C2, APPBP2, NDRG1, MUC1, FABP3, CHRDL1, SOD2, S100P, TM7SF2, ACKR3, MAFB, CFD, OSR2, SESN1, HSPB8, SPINT1, ASPN, GABRP, WDTC1, ZBTB16,
GSN, CYFIP2, SYBU, LDOC1, MXRA5, EPHX1, TRIM29, MTSS1, PTPN6, MMP7, CPB1, CLU, KIF2C, SLC7A7, C3, KRT5, TRIM22, SAT1, TNFSF10, KRT4, APOD, SLC6A14, ABHD4, RGS2, KRT13,
JUP, S100A4, YPEL5, DNAJC12, TSC22D3, BTG1, HIGD2A, MSLN, DEFB1, CFB, FXYD3, PPL, S100A8, EEF1A2, GLUL, PGGHG, TRPS1, SLPI, TPM1, CYB5R1, IFI6, KRT15, DHX40, HMGN3, DBN1,
KYNU, FOXC1, MFAP5, MRPL33, PRR15L, GPC4, DEPP1, RARRES1, SCGB1A1, ASS1, HDAC9, RIPOR2, BCL6, CRABP2, NUPR1, ISG15, CCN3, VAV3, CRYAB, ANXA4, TPD52L1, HLA-B, GPNMB, OSMR, IFIH1,
GPX3, VTCN1, EFNA1, PDZK1IP1, PNRC1, WFDC2, TACC2, NR2F2, CAPN1, S100A9, IFI27, NEBL, RETREG1, AKR1C1, LAPTM4B, DES, TCEAL4, AKR1C3, AHNAK2, FBLN1, SYNE2, RFX5, DCN, AQP3, OPLAH,
CTSD, PRELP, PRSS8, ABLIM1, OPTN, MYL9, VPS51, TOB1

Down-regulated or lower (82):
- MLPH (melanophilin)
- NT5E (5'-nucleotidase ecto)
- RFC2 (replication factor C subunit 2)
- SCGB2A2 (secretoglobin family 2A member 2)
- ETV1 (ETS variant transcription factor 1)
- PRSS2 (serine protease 2)
- RGS4 (regulator of G protein signaling 4)
- PHLDA1 (pleckstrin homology like domain family A member 1)
- KRT18 (keratin 18)
- IGKV4-1 (immunoglobulin kappa variable 4-1)
- SERPINE2 (serpin family E member 2)
- RAC2 (Rac family small GTPase 2)
- TSPAN5 (tetraspanin 5)
- PLAT (plasminogen activator, tissue type)
- SLC2A10 (solute carrier family 2 member 10)
- VIM (vimentin)
- TUBB (tubulin beta class I)
- SPATS2L (spermatogenesis associated serine rich 2 like)
- ARHGEF2 (Rho/Rac guanine nucleotide exchange factor 2)
- CSE1L (chromosome segregation 1 like)
- CD320 (CD320 molecule)
- CDC25A (cell division cycle 25A)
- IER3 (immediate early response 3)
- TFF1 (trefoil factor 1)
- NETO2 (neuropilin and tolloid like 2)
- TACC3 (transforming acidic coiled-coil containing protein 3)
- CEACAM1 (CEA cell adhesion molecule 1)
- TFAM (transcription factor A, mitochondrial)
- STX1A (syntaxin 1A)
- SPRY4 (sprouty RTK signaling antagonist 4)
- CDH2 (cadherin 2)
- PLEK2 (pleckstrin 2)
- SATB1 (SATB homeobox 1)
- EGR3 (early growth response 3)
- ZC3H14 (zinc finger CCCH-type containing 14)
- DLC1 (DLC1 Rho GTPase activating protein)
- TFF3 (trefoil factor 3)
- TMEM158 (transmembrane protein 158)
- NAV3 (neuron navigator 3)
- GAL (galanin and GMAP prepropeptide)
- SPRY2 (sprouty RTK signaling antagonist 2)
- CCN1 (cellular communication network factor 1)
- WARS1 (tryptophanyl-tRNA synthetase 1)
- GLIPR1 (GLI pathogenesis related 1)
- CCND1 (cyclin D1)
- UBE2S (ubiquitin conjugating enzyme E2 S)
- IGF2BP3 (insulin like growth factor 2 mRNA binding protein 3)
- RRM2 (ribonucleotide reductase regulatory subunit M2)
- PHLDA2 (pleckstrin homology like domain family A member 2)
- EGR1 (early growth response 1)
- HMGA2 (high mobility group AT-hook 2)
- FCGBP (Fc gamma binding protein)
- HMGB2 (high mobility group box 2)
- SRGN (serglycin)
- LGALS4 (galectin 4)
- DUSP5 (dual specificity phosphatase 5)
- MCM5 (minichromosome maintenance complex component 5)
- HK2 (hexokinase 2)
- DUSP4 (dual specificity phosphatase 4)
- AREG (amphiregulin)
- DUSP6 (dual specificity phosphatase 6)
- ZWILCH (zwilch kinetochore protein)
- NUP85 (nucleoporin 85)
- ANO1 (anoctamin 1)
- SLC20A1 (solute carrier family 20 member 1)
- DBF4 (DBF4-CDC7 kinase regulatory subunit)
- BHLHE41 (basic helix-loop-helix family member e41)
- FEN1 (flap structure-specific endonuclease 1)
- LBR (lamin B receptor)
- ECI2 (enoyl-CoA delta isomerase 2)
- H4C3 (H4 clustered histone 3)
- STEAP1 (STEAP family member 1)
- PRSS3 (serine protease 3)
- FABP1 (fatty acid binding protein 1)
- MYO10 (myosin X)
- TDO2 (tryptophan 2,3-dioxygenase)
- CDC20 (cell division cycle 20)
- EGR2 (early growth response 2)
- SMAGP (small cell adhesion glycoprotein)
- FOSL1 (FOS like 1, AP-1 transcription factor subunit)
- PODXL (podocalyxin like)
- HBEGF (heparin binding EGF like growth factor)
